Set: doxorubicin GSE26259 mcf7:324
Species: Homo sapiens
Database: Enrichr library MCF7 Perturbations from GEO
Study: GSE26259
Set type: genes differentially expressed in MCF7 cells after a perturbation
Resource: http://www.ncbi.nlm.nih.gov/geo/

Up-regulated or higher (312):
CIB4, PRDM10-DT, SBK2, B3GNT5, PDCD2L, GCDH, MMP3, MCEE, TUBB6, LRRC25, TNFAIP2, KLHL13, NME2P1, ITGB3BP, VWA7, SPC24, SLC6A10P, H4C8, H4C15, DNAJC15, POLR2J2, TIPIN, NR2C2AP, HBM, HOXA11,
IRX2, LAMB3, AQP8, SKA3, WDR38, MAS1L, APOOL, H2AC7, RASL11B, CXCL12, PLAAT2, GPR150, INTS13, NNAT, CDC42EP5, ZNF213-AS1, SNX5, TEAD4, GPR32, UTS2R, MNX1-AS1, DCST2, IRAK1, TMIGD2, H2AC19,
LOC401127, GPR153, PICSAR, NKX2-8, H1-2, AARD, LOC440461, DNLZ, HCAR2, H2AC21, ACTL7A, LOC100507316, BOLA2B, CHEK1, DNPH1, MICOS13, H4C6, IPO5P1, MRPS17, DIAPH2, RNASEH2C, LOC100505887, CSTF3, PLAAT4, TCP11L1,
CLDN10, PYCR3, CLDN6, CLDN2, LINC01278, TERT, NACC2, LRRC4, HCN2, NTHL1, FAM25C, WDR4, NDUFAF8, CENPP, ISG15, PHF12, TAAR2, SNORA62, IPO4, ZNF540, SPON2, KCNK9, GPR78, BYSL, MIR4435-2HG,
SNAI3-AS1, FOSB, H2BC5, PPP2R3B, ACTG2, PLAAT3, NEO1, GPR15, H1-3, H4C13, TCOF1, CDIPTOSP, LOC100505870, GRK1, NUP35, WIPF1, GRIN2D, GALK1, LOC285740, BEST2, ELOVL6, ZFPM1, KRTAP4-11, FAM133CP, ADAM33,
WDPCP, CHCHD10, TEX30, OXER1, RHBDL3, WDR74, ZNF579, LOC100996579, ELFN1, LHB, LOC102546299, GAL, NOP16, ZNF713, H2AC14, CCDC85B, HES7, POLA2, SLC18B1, RAMP1, TIMM13, ARHGEF40, H1-5, CT55, SAP18,
PROCR, CHAC2, MRTO4, PARD6G, EMG1, ZNF697, TIMM8A, GALR3, GIPR, NDUFAF2, TMSB10, JUN, EIF3J, GPHA2, HAGLROS, DDC, HRK, H4C5, KRABD3, OPRD1, NTMT1, BOP1, PTRH2, H2AC17, PUS1,
LETM1, FLJ22184, H1-4, FOLR1, PNP, PHOX2A, H4C9, TMEM40, IL12RB2, DLGAP3, PYCR1, DUSP1, GTPBP3, SNORA78, PRR29, BRI3BP, GPR142, ADA, CDC26, SAAL1, SCGB1D2, ISLR, ZSCAN1, SAMD11, GJA8,
FCGBP, MROH7, VAV3, CYP51A1-AS1, PRELID3B, MEGF10, LY6G6F, SLC7A5, GMPPB, FAM174C, HPDL, ACBD7, C1QBP, MAFA, GPR68, MYC, DSCAM, ASPHD1, WDR5, MIR7-3HG, FIBIN, H2BC6, LINC00334, D2HGDH, AVEN,
EGR1, DNM1P35, CARD18, GUCA2B, LOC284570, EPOP, CGREF1, PHETA2, FJX1, CD320, DPH3P1, MIR1915HG, DANCR, GALE, TGFBI, P2RY2, MRPS16, ZSCAN10, E2F1, MAFG-AS1, CCN5, FOS, EXOSC5, LCE1D, ALDH8A1,
KRTAP10-10, LAMC3, LYPD1, MRPL17, ANXA4, BHLHE23, PROKR1, SLC34A3, LCE5A, PKIB, CLPB, TRIM21, KLHDC7A, ABLIM1, PLA2G15, GBP6, SELENOP, CCN1, H2BC26, LOC101243545, TUBA3D, SUSD3, IL13RA2, UCN2, H19,
LOC100289361, TMEFF2, JPX, ZNF780B, COX6A2, MAGEH1, NEUROG1, C10orf95, TRIM69, TNFRSF18, HCN4, NPM3, RPIA, HLA-DRB5, IFITM5, CMSS1, EN2, MYB, RHOB, DNASE1L1, HOXC9, RIBC2, SLC27A5, RPL3L, GPATCH4,
SLC6A14, CD3G, GGACT, PIM1, MAG, PRR5, LINC01023, PRIM1, CDH24, MYBPC3, GHSR, NEUROG3

Down-regulated or lower (288):
ABCC3, ABCG1, ABHD17C, ABHD8, ADCY6, ADHFE1, APBB3, ARNT2, ART1, ATOSA, ATP2C2, ATP8B5P, ATP9A, ATXN1, ATXN7L3B, AWAT1, B3GNT2, BANF2, BCAR3, BCAS1, BCL6, BIRC7, BPIFA4P, BPIFB1, C17orf58,
CACNA1H, CALCOCO1, CALML3, CAMK2G, CAMK2N1, CAPN2, CAPS, CBS, CCDC125, CCL24, CCN2, CCNG2, CD74, CDKL5, CEACAM20, CEACAM5, CEACAM6, CEMIP, CFAP70, CFL1, CIRBP, CLIP2, CRACDL, CREB3L4, CRHR1,
CRYBA2, CSNK1A1L, CSNK1A1P1, CST3, CSTA, CTRB2, CTSA, CYB5R1, CYP1B1, CYP4F3, DDIT4L, DEK, DEPP1, DKFZP547J222, DNAI7, DSP, DUBR, DUSP4, EIF4A3, ENPP1, FAAH2, FAM161B, FAM162A, FAM50B, FAM95A,
FAXDC2, FBXL3, FCER1G, FCHSD1, FHL5, FLJ23867, FOXE3, FOXN3, FSTL5, FTHL17, GALNS, GALNT2, GAPDHP62, GATA3, GCNT1, GLP1R, GPATCH2, GPC4, GRB14, GRIK1-AS2, GSPT2, GUCY1B1, H3C12, HIPK2, HK2,
HLA-C, HLA-G, HLA-J, HOPX, HS3ST1, HSD17B14, HSH2D, HSPA2, HTN3, IDH1, IGDCC3, IGKV2-24, IGLL5, IL17RB, IL1R1, ILDR1, INE1, INSIG1, KCNJ2, KDELR3, KIF17, LASP1, LCE2D, LCOR, LINC00158,
LINC01106, LOC100129831, LOC100130078, LOC101927157, LOC642236, MAGED1, MAOA, MAP1LC3B, MBD6, MC3R, MDK, MGAT4A, MID2, MINDY2, MIR29B2CHG, MLF2, MLPH, MOAP1, MOG, MVP, MYO6, NACA4P, NCOA1, NCOA3, NDUFA13,
NFAM1, NMRAL2P, NQO1, NR3C1, NSMCE4A, NT5C2, NUCB2, OPTN, OSCAR, PABPC3, PAIP2, PAPSS1, PBXIP1, PDE4C, PDE8A, PDP1, PFN1P2, PGRMC1, PIP5K1P1, PJA2, PLP1, PMCHL1, PMP22, PNPLA7, PNRC1,
POTEM, PP2D1, PPIL4, PPP1R3C, PRICKLE4, PRLH, PROP1, PRRT3, PRSS22, PRTN3, PSAP, PSCA, PTCH2, PTGES2-DT, PTPN13, PTPN18, RAB27B, RAB40B, RAI2, RBM3, RBM4B, RELB, RND3, RNF113B, RNF144B,
RPRM, RPS6KA5, RSPH10B, RTN2, S100A8, SALL4, SARAF, SASH1, SAT1, SEC31A, SELENBP1, SEZ6L2, SLC12A5, SLC16A3, SLC17A6, SLC30A9, SLC48A1, SLIT1, SMCR8, SNAP23, SOBP, SORBS3, SPATA20, SPTAN1, SSBP2,
SUSD2, SV2C, SYTL1, TACSTD2, TAF1L, TBC1D1, TBC1D10B, TBC1D3B, TCAF1, TCEAL2, TGFB3, TJAP1, TMC4, TMPRSS2, TNFRSF14, TOMM20L, TP53INP1, TRG-AS1, TRIM2, TSPAN1, TSPAN7, TSPYL2, TXNRD1, UBAP2, UCP2,
UGT1A6, UPK3B, USP32P1, USP32P2, VIPR1, WDR37, WDR64, WIZ, WNT3A, XBP1, YIPF3, YPEL5, ZFHX3, ZFP36L2, ZNF112, ZNF117, ZNF134, ZNF155, ZNF254, ZNF274, ZNF429, ZNF43, ZNF430, ZNF512B, ZNF600,
ZNF675, ZNF680, ZNF714, ZNF727, ZNF728, ZNF732, ZNF737, ZNF738, ZNF83, ZNF831, ZNF85, ZNF880, ZNG1F
